CPC014 MCF7 6H-r3904-10.0
Homo sapiens, Enrichr library LINCS L1000 Chem Pert

Set type: genes differentially expressed after treatment with a drug or compound
Resource: https://clue.io/

Up-regulated or higher (32):
- ABCA6 (ATP binding cassette subfamily A member 6)
- ACTL7A (actin like 7A)
- AGRN (agrin)
- APBA1 (amyloid beta precursor protein binding family A member 1)
- APEH (acylaminoacyl-peptide hydrolase)
- ATAD2 (ATPase family AAA domain containing 2)
- CARMIL1 (capping protein regulator and myosin 1 linker 1)
- CASP10 (caspase 10)
- CASP6 (caspase 6)
- CELSR3 (cadherin EGF LAG seven-pass G-type receptor 3)
- CLEC4A (C-type lectin domain family 4 member A)
- DYNC1LI2 (dynein cytoplasmic 1 light intermediate chain 2)
- GNAI2 (G protein subunit alpha i2)
- LHCGR (luteinizing hormone/choriogonadotropin receptor)
- MAPKBP1 (mitogen-activated protein kinase binding protein 1)
- MIIP (migration and invasion inhibitory protein)
- NCK2 (NCK adaptor protein 2)
- NR0B1 (nuclear receptor subfamily 0 group B member 1)
- NR0B2 (nuclear receptor subfamily 0 group B member 2)
- OR1D2 (olfactory receptor family 1 subfamily D member 2)
- PRPF18 (pre-mRNA processing factor 18)
- RAD50 (RAD50 double strand break repair protein)
- RERGL (RERG like)
- SLC25A16 (solute carrier family 25 member 16)
- SYNE2 (spectrin repeat containing nuclear envelope protein 2)
- TAF1A (TATA-box binding protein associated factor, RNA polymerase I subunit A)
- WBP1L (WW domain binding protein 1 like)
- ZNF787 (zinc finger protein 787)
- ZNF79 (zinc finger protein 79)
- ZNHIT2 (zinc finger HIT-type containing 2)
- ZNHIT3 (zinc finger HIT-type containing 3)
- ZNHIT6 (zinc finger HIT-type containing 6)

Down-regulated or lower (7):
- ASIC2 (acid sensing ion channel subunit 2)
- TMEM109 (transmembrane protein 109)
- CSGALNACT2 (chondroitin sulfate N-acetylgalactosaminyltransferase 2)
- KLHL21 (kelch like family member 21)
- EED (embryonic ectoderm development)
- SMC3 (structural maintenance of chromosomes 3)
- GABRR2 (gamma-aminobutyric acid type A receptor subunit rho2)
